Baricitinib
Homo sapiens, Enrichr library LINCS L1000 Chem Pert Consensus Sigs

Set type: genes differentially expressed after treatment with a drug or compound
Resource: https://maayanlab.cloud/sigcom-lincs/#/Download

Up-regulated or higher (246):
ABCC4, ABCE1, ACOT9, ACP2, ACP5, ACSL3, ACTL6A, ACTN1, ADAM9, ADAMDEC1, ADORA2B, ALDH1A2, ALDH1A3, ALDH3A2, ALG8, ALOX5, AMD1, ANP32A, ANPEP, ANXA3, AQP3, ARHGAP32, ARHGDIB, ARNT2, ATF1,
ATP11B, AZGP1, BANF1, BCHE, BCL2A1, BCL6, BRIX1, BUB1, CAMP, CCDC86, CCL20, CCNA2, CCNB2, CD14, CD1E, CD200, CD48, CD52, CDK14, CEACAM6, CFLAR, CHI3L1, CHI3L2, CHIT1, CKAP4,
CLEC5A, CLEC7A, CSF2RB, CSTA, CXCL13, CYP1B1, CYP4B1, DCSTAMP, DDIT4, DDX47, DLGAP5, DNAJA3, DNAJC9, DPAGT1, DUSP2, EAF2, ECT2, EDEM3, EFNA5, EGR1, EHF, ELOVL5, ERGIC2, EXT1, FABP6,
FBN2, FBXW11, FCER1A, FCGR2B, FDX1, FEN1, FGR, FPGS, FUS, G0S2, G3BP1, GAL, GAPDH, GINS1, GLS, GNG10, GNL3, GOLT1B, GRWD1, GUCY1A1, GUCY1B1, HAS2, HAT1, HES1, HMGCS1,
HPGD, HSPH1, IDI1, IER2, IFRD2, IFT57, IGSF6, IKBKE, IL1RN, INSIG1, IPO5, ISL1, ITGA4, ITGAE, KCNMB1, KIF18B, KIF20A, KRT13, KRT15, LAPTM5, LBR, LITAF, LMNB1, LMO4, LOX,
LPAR6, LRIG1, LST1, LTF, LUM, LYN, LYRM4, LYZ, MAD2L1, MAGOHB, MCM6, MEIS2, MGAM, MIS12, MME, MMP12, MMP7, MMP8, MMP9, MNDA, MOXD1, MPZL2, MREG, MRPL12, MRPL20,
MRPS35, MRTO4, MS4A1, MSL1, MSMO1, MSR1, MYBPC1, MYC, NCAPH, NCKAP1L, NDUFB6, NEK2, NELL1, NES, NFKBIE, NKX3-1, NOP16, NUCKS1, NXT1, ODC1, OLFM4, OTULINL, PAK1, PAK1IP1, PAX5,
PCNA, PDSS1, PEA15, PLA2G4A, PLBD1, PLCB1, PMM2, POLE3, POU2AF1, PRG2, PRMT1, PRPF19, PRPS2, PSRC1, PTPN6, PTPRO, RAB38, RAD23B, RAN, RGS13, RIPK4, RND3, ROBO1, RPS6KA1, RRP15,
S100A12, S100A8, S100A9, SC5D, SCD5, SCGB1A1, SDC1, SDC2, SERP1, SERPINB5, SH3TC1, SLC2A5, SLC39A1, SLC5A6, SNRPB, SNX7, SOX11, SPRED2, SPRY2, SQLE, SRD5A1, SRP9, SRSF3, SRSF7, TAGLN2,
THAP12, TIMP3, TLR1, TMED9, TMEM158, TMEM38B, TMEM45A, TMPRSS2, TNC, TNFAIP8, TNFRSF11B, TNFRSF17, TP63, TRAPPC3, TSPYL5, UAP1, UBE2J1, UQCRFS1, YME1L1, ZFP36L1, ZHX2

Down-regulated or lower (244):
CPT1A, LAMP5, CXCL12, GSTM3, MAP7, NMNAT2, ENPP1, NPC2, SNAP25, AQP1, PALLD, POLG2, MT1HL1, SQSTM1, STAR, GAS6, PMAIP1, ZNF185, OASL, TFF1, MT1X, IFI44, ALDH3B1, IFI27, WNK1,
CRIP1, ZC3HAV1, OAS2, ABHD4, GDF15, FAM50A, GPM6A, PDGFD, ARHGAP29, SPATA20, LAGE3, ABCA8, SPATA7, MT1G, SPINK1, SEMA3B, AGR2, ITPRID2, NSF, TM4SF1, SEC31A, KLF6, RNASET2, MXRA7, CRYAB,
GRAMD1B, IFI44L, SERPINA5, E2F2, GALC, CFD, RAB11FIP1, MXI1, LONP2, NR2C1, CPS1, MT1H, DHRS2, HAL, IFI35, NEFM, RNF10, MID1, NBR1, LAP3, HERC5, TJP2, FGF13, SP110, SLC2A1,
HELZ, ACAA1, CLTB, KCNAB2, MT1F, SIK1, CTH, TPP1, TCN1, MBNL2, DAXX, DNAJC12, LGALS3BP, NOTCH2NLA, TCTA, TRIM8, VAT1, IGBP1, HTRA1, IRS2, MAST4, PIP4K2C, GAB2, OSR2, SLC27A2,
TERF2IP, CYFIP2, NPIPB3, RRAGC, PDCD4, DDB2, DEFB1, DYNC1H1, GOLGA8H, STAT1, MX1, TNIP1, IFIT1, ACTA2, NID2, FBXO2, SECISBP2L, DNAJC6, SUPV3L1, OAS1, PEG3, TENT5A, FAXDC2, SFRP4, MXD4,
PDZK1, CAPN2, ASXL2, LMCD1, BEX1, CHGB, SCG3, CTSA, PPP3CA, ATG14, FLT3, CDIPT, MT1E, TTC39A, APBB2, ADCY9, OXA1L, CALCA, NNMT, SPON1, FAM8A1, EPHX1, LGALS3, SASH1, IFI6,
SLC16A6, PLAAT3, IFIT3, STMN2, CYBA, MGLL, OGA, ATP6AP1, VNN1, UCHL1, CGA, ADA2, AFF1, IRF9, RPS27L, ADIRF, MT2A, COL5A2, PHIP, CLU, RGS5, ECM2, HSPB8, FDXR, NADSYN1,
FRYL, CNOT4, S100A10, MAP1LC3B, PABPC4, KCNJ16, RAPGEF2, MVP, EEF1A2, RHOBTB3, MGST3, NPTX2, PELI2, ELOB, TSPAN1, CXCL2, CDKN1A, SCGB2A2, SYT1, CXCL14, ESR1, IFITM1, TRIM22, HTATIP2, APOD,
BAMBI, KLHL21, ISG15, FN1, PARP12, GADD45B, IL17RB, WASHC4, BSDC1, ETNPPL, HOXC6, GAA, NCALD, TAP1, RSAD2, OGDHL, PIGP, MYOF, COL9A3, OAS3, ACAT1, GOLGA8A, QPRT, ZDHHC11, IGF1R,
AMZ2, ZMAT3, SELENOP, CYB5R1, IRF7, LAMP1, SPINK2, PVALB, AHNAK2, TOB1, MAOB, IFIT2, MACF1, ZBTB20, COPG1, FOXO4, SLC30A1, GSTP1, ATP6V1A
